Gene list: Itga7 OE mouse GSE8313 sample 169
Species: Mus musculus
Database: Enrichr library Gene Perturbations from GEO
Study: GSE8313
Set type: genes differentially expressed after knockdown, knockout, mutation or overexpression of the named gene
Resource: http://www.ncbi.nlm.nih.gov/geo/

Up-regulated or higher (447):
Chchd1, Mcts1, Rpl18a, Cebpb, Iigp1, BC023105, Prpf8, Hsbp1, Angptl7, Fbp2, Mrpl27, Gpi1, Selenow, Npm1, Ppib, Col6a3, Cyc1, Rps16-ps2, Mup7, Gpihbp1, Hspb7, Cox17, Fh1, Ifi211, Atp1a2,
Erdr1x, Actb, Eif3c, Mrpl22, Rpl22, Alpk3, Akr1b1, Smyd2, Sumo1, Gorasp2, Pdk2, Cdc42, Rps27a, Mpc1, Etfa, Smdt1, Srpra, Eif3i, Sdhaf4, Ifi27, Phb2, Tomm5, C1qbp, Serpinb6a, Arrdc3,
Cdc34, Clptm1l, Myh7, Rps29, Rpl26, Magt1, Dynlrb1, Rps20, Cap2, Rps28, Ube2d1, Xbp1, Mrfap1, Glul, Rpl39, Morf4l2, Rtn2, Rpl36a, Rpl36al, Myf6, Stt3b, Rpl24, Nmrk2, Tnnc1, Hint1, Mid1ip1,
Rps14, Gpx1, Rpl38, Banf1, Myoz1, Naca, Snrnp27, Tmbim6, Rpl18, Nptn, Pebp1, Cox14, Cav1, Pttg1, Rps2, Cope, Ndufb5, Myh2, Uqcr11, Mrpl55, Dctn3, Nudt4, Ufc1, Gm13430, Mybph,
Sqstm1, Ndufs6, Polr2c, Rplp2, Rexo2, Rps15a, Vim, Rps23, Nutf2, Slc16a3, Eci1, Rgs5, Arl6ip5, Gm10335, Ndufb4c, Lum, Sdhc, Rps25, Hdlbp, Rps10, Ppp2r1a, Suclg1, Rhob, Serpinh1, Srp14,
Nr1d2, Flnc, Ndufs8, Rps27l, Myh6, Tmem230, Mylk4, Gm9790, Pfn1, Ndufv1, Vdac2, Thbs4, Psma4, Rpl35, Dnajb9, Tmod4, Tkt, Spcs1, Pdia6, Drap1, Ube2e1, Capzb, Pgk1, Tnnt1, Ifi205,
H2ac23, Rps15, Manf, Mlf1, Cacna1s, Macrod1, LOC100505088, Slc35b1, Sfr1, Ctsb, Rpl22l1, Bcat2, Snrpd2, Sspn, Sgk1, Gpd1, Hrc, Coq9, Hspa5, Tmsb4x, Naa50, Cox7a1, Ptp4a2, Mrps28, Chmp2a,
Pfkfb4, Morf4l1, Tmed2, Hk2, Rpl37a, Mndal, Rpl13, Smim15, Eif3d, Fdx1, Rpl3l, Rpl17-ps10, Rpl23a, Mt2, Ank, LOC100048552, Ccng1, Hmgn1, Ndufb6, Rpl35a, Ywhae, Elob, Saraf, Gyg1, Rpl37rt,
Scn1b, Msrb1, Stac3, Tmem223, Art1, Hmgb1, Rpl17-ps9, Copa, Snx17, Nr4a1, GM19558, Aqp1, Eif3f, Rpl36, Aurkaip1, Abra, Thrsp, Igtp, Ndufv3, Rpn2, B2m, Rpl27, Etfb, Bpgm, Slc2a4,
Cd24a, Rpl31-ps12, Ltbp4, Gstm5, Tmem176b, Sec23a, Nfu1, Gng5, Uqcrh, Rpl19, Slc25a11, Sparcl1, Oaz1, Gabarap, Ly6c1, Csnk2b, Ndufb10, Gm10268, Aimp2, Pcna, Nars1, Rps12, Prdx1, Rpl27a, Sec61b,
Cyb5a, Mrpl30, Hsp90ab1, Rps26, Plin4, Park7, Eef1a2, Rpl28, Rps4x, Rtraf, Plpp7, Apoo, Mylk2, Tcea3, Sar1b, Tmem38a, Rps7, Tacc2, Klhl41, Mt1, Phlda3, Synpo2, Phkb, Cisd1, Eef1b2,
Uso1, Rpl13a, Rps27rt, Tnni1, LOC630855, LOC100044627, Acadvl, Ndufs3, Calr, Ifi27l2a, Mreg, Trim54, Btf3, Mrpl16, Akr1a1, Atp5pf, Csde1, Adh1, Pygm, Fabp3, Psmb4, DUSP13, Eef1a1, Herpud1, Rpl11,
Dmac1, Gpam, LOC100503055, GM19420, Prdx2, Hcfc1r1, LOC100047604, Mrpl39, Shisa4, Arpc3, G0s2, Gm6788, Rpl15, Clybl, Rpl7, Plaat3, Gm10709, Pfn2, Hsp90b1, Rpl32, Glycam1, Tmsb10, GM3601, Gm10221, Ss18l2,
Ndufb8, Synpo2l, Psmb7, Arl1, Cryab, Pdcd5, Mrpl23, Usp2, Fnta, Rpl7a, Sec61g, Slc37a4, Gm2710, Iscu, Adss1, Uqcr10, Rps18-ps6, Polr2k, Rps17, Canx, Rps21, Mypn, Emc2, Psma7, Gdi2,
Spcs3, Rps11, Chchd10, Ldb3, Sgcb, Mrpl24, Ssr3, H3f5, Morf4l1-ps1, Ftl2-ps, Tsc22d3, Nop10, Atp5f1c, Lmod3, Eif3b, Oat, Atp5f1d, Dgat2, Selenok, Taldo1, Atl2, Ppp1r3c, Spcs2, Cd52, Gm12481,
Gstp1, Atp5mk, Fau, Myl2, Ndufa5, Rps3a1, Tpm2, Gm12191, Ucp1, Tcap, Ppia, Atp5mc2, Higd2a, P4hb, Rbm38, Mtln, Eif1, Ly6e, Rplp1, Esd, Tuba1b, Rps6-ps4, Tmed9, Ech1, Rps24,
Mgp, Ly6a, Pink1, Bckdhb, Rpl34, Ddt, Itga7, Cox7a2l, Hspd1, Srp54a, Sult1a1, Rpl12, Asnsd1, Gpx3, Gm6402, Arf1, Ndufc2, Acyp2, Rab1b, Gm12508, Pdap1, Rpsa, Rpl10, Psme1, Gm10269,
Ndufa7, Rplp0, Hjv, Tmed10, Eif3g, Mrps16, Psmc4, Uqcrc1, Dusp1, Atp5f1e, Eef2, Mbnl1, Scd1, Pkm, Gadd45g, H1f2, Rpl10a, Nme2, Cmbl, Dbp, Srp9

Down-regulated or lower (153):
Atp2a1, Ndufa13, Ckmt2, Ryr1, Pvalb, Actc1, Cox7a2, Apobec2, Sdhb, Gm5805, Oxct1, Apoe, Gm10293, Myl1, Mmadhc, Fhl1, Mef2c, Atp5f1a, Eif4a2, Hadh, Scn4b, Ckm, Atp5pd, Tmem182, Itgb1bp2,
Casq1, Ogn, Retreg1, Nsfl1c, Itm2a, Igfbp5, Ldha, Gstm2, Vdac3, Gys1, Pptc7, Rab10, Fbxo32, Slc25a4, Srsf5, Nexn, Rabac1, Ppp1r14c, Myom1, Smpx, Ndufa9, BC094435, Tma7, Sparc, Smr2,
Csrp3, Pdk4, Ndufv2, Cox6a1, Rheb, Retnla, Eno3, Pgam2, Marcks, LOC100503721, Ddx3x, Atp5mc3, Tnnt3, Pdhb, Ndufs2, Aldoa, Ndufa8, Actn3, Mdh2, Neb, Cox8b, Asb2, Ndufa12, Otud6b, Trdn,
Gapdh, Pkia, Fth1, Mylpf, Mybpc2, Hspb3, Alad, Actg1, Gm4076, Hspb6, Myl3, Mrln, Prkag3, Asb5, Myh1, Cox6c, Myl9, Trim63, Ampd1, Tnnc2, Myom2, Slc38a4, Ybx3, Amotl1, Tpt1,
Ero1a, Gsn, Carnmt1, Cfd, Acta1, Txnip, Bsg, Ppp1r27, Lsm7, Oip5os1, H19, Neat1, Ubc, Tpm1, Hbb-b1, Ankrd23, Ndufa10, Hba-a2, Tnni2, Uqcrb, Myh4, Paip2, Atp5f1b, Rgcc, Obscn,
Dcn, Cox6a2, Atp5mj, Cst3, Coxfa4, Nfix, Lmcd1, Col1a2, Uqcrc2, Fyco1, Cox6b1, Dhrs7c, Bex1, Sucla2, Cd36, Mcrip2, Vcp, Pdha1, Ppp2r3a, Jsrp1, Tmem147, Serf2, Ndufa3, Ca3, B230337E12Rik,
Cox5b, H2bc13, Pxmp2
